# LYN knockdown 96h HA1E

Organism: Homo sapiens
Source: Enrichr library L1000 Kinase and GPCR Perturbations
Set type: genes differentially expressed after knockdown, knockout, mutation or overexpression of the named gene
Resource: https://clue.io/

Up-regulated or higher (300):
ABHD11, ACOX1, ADAMTS8, ADGRE1, AFDN, AGPAT3, AKAP13, ALK, ANKMY1, AOC2, APAF1, ARHGEF12, ARSD, ASCC2, ASIC3, ASIP, ASMTL-AS1, ATF2, ATG10, ATP9B, ATXN3, ATXN3L, B4GALT7, BAZ2B, BBS10,
BCL2, BICRA, BMP8B, BRS3, BTN2A3P, C14ORF56, CACNA1I, CAMK2A, CCDC144A, CCDC40, CCDC57, CCS, CCT8L2, CD226, CDC34, CDC42BPA, CDH20, CDHR2, CDK13, CDKL5, CELA2A, CEP192, CEP290, CFLAR, CHAT,
CHRNA10, CHRNE, CHST8, CNOT4, CPVL, CRHR2, CRYBA4, CRYBG2, CYB561, CYP2A7P1, DDO, DECR1, DGKE, DHDDS, DLGAP1, DLGAP4, DLX6, DOCK5, DOCK9, DOP1A, DPY19L1P1, DRICH1, EDN1, EEA1, EHD4,
EXOSC4, FAM20B, FARP2, FGF8, FLJ13224, FOXA2, FOXL1, GADD45GIP1, GAS8-AS1, GDNF, GFOD3P, GFRA2, GJA9, GP6, GPATCH1, GPR135, GPR39, GPR45, GPR50, GPR68, GRK1, GRM8, GRTP1, GUK1, H2BC11,
H4C13, HACL2, HCG9, HFE, HGC6.3, HNF4A, HNMT, HUS1, IBA57, IFT38, IGF2R, INPP1, IRGQ, ITGB3, ITPKC, ITSN1, KANSL3, KCNC2, KCNIP1, KCNIP2, KIF25, KIF25-AS1, KIF2A, KIF5C, KLF17P1,
KPNA6, KRT19P2, LCMT2, LFNG, LHX5, LIN37, LMAN2, LOC100130331, LOC100287483, LOC440792, LOC57399, LRFN3, MACF1, MAP3K13, MAP3K20, MAPK11, MAU2, MDM2, MFAP3L, MGAT3, MGAT5, MIA2, MOB1A, MON2, MRE11,
MRPS18C, MTNR1B, MTX2, MYH15, N4BP3, NDST2, NDUFB7, NENF, NEU2, NFKB2, NME6, NNAT, NOP14-AS1, NUDCD3, OGFR, OR1F2P, OR3A2, OTUD7B, P2RY6, PANK4, PAX5, PCDHA5, PDCD1LG2, PDGFB, PDPK1,
PIDD1, PLA2G2E, PLAAT2, PLEKHH3, POFUT1, POLH, POLM, PPARA, PPIEL, PPP6R1, PRKAR1B, PRO2012, PRR14L, PSMD2, PTMS, PTPN21, PTPN6, PTPRJ, PYCR3, QPCTL, RAB3GAP2, RARS2, RASAL2, RBFA, RBP4,
RBPJL, RDH8, RETREG2, RGP1, RGR, RGS12, RHEB, RNF170, RNF216, RNF31, ROS1, RRP8, RSU1, RTEL1, RUBCN, S1PR2, SBF1, SCGB2A1, SCIN, SEC14L3, SEMA4F, SEMA4G, SERPINA3, SFT2D2, SGK2,
SHANK2, SHH, SHPK, SLC12A4, SLC18A3, SLC22A7, SLC2A11, SLC49A3, SMPD1, SNX4, SOCS1, SP1, SPACA1, SPATA6L, SRPX2, SSTR4, ST3GAL2, ST7, STAM2, STK38, STX7, SUOX, TAF4, TAOK2, TARS2,
TBC1D22A, TBC1D2B, TBX10, TCF3, TEDAR, TGFA, TGFB1, THTPA, TIAM1, TIMELESS, TLL2, TLX2, TM2D1, TMEM238L, TMEM51, TNFSF15, TNPO2, TRADD, TRAFD1, TRBC2, TRIP11, TRPC7, TTC38, TUSC2, UBE2W,
UBXN1, VPS13C, VPS41, VSX1, WDR25, WIZ, XRCC1, XYLB, ZDHHC18, ZFTRAF1, ZNF205-AS1, ZNF250, ZNF337, ZNF362, ZNF444, ZNF460, ZNF576, ZNF639, ZNF696, ZNF7, ZNF749, ZNF771, ZNF787, ZNF79, ZXDB

Down-regulated or lower (300):
ABITRAM, ACHE, ADCY1, ADCY10, ADM2, AKAP8L, ALG13, AMBRA1, API5, ATF6B, ATG7, ATP1A3, ATP5MC2, ATXN2L, AUNIP, AVPR1B, AVPR2, B3GALT1, BARX2, BBS7, BNIP1, BTF3, BTG4, CACNA1S, CACNB1,
CAMSAP1, CAPZB, CASP2, CCDC87, CCL25, CCN2, CCNB1, CCT5, CDON, CFL1, CHRDL1, CHRND, CHTOP, CIDEA, CLASP2, CLCN7, CLSTN3, CMKLR2, CNNM2, COQ3, COX10, CPLX2, CRCP, CT62, CXXC1,
DAZAP2, DCAF1, DDAH1, DDX47, DHX35, DLK2, DNAJC8, DNM1, DOLPP1, DSTYK, DUS2, EDRF1, EEF1A1, EEF1G, EFCC1, EHMT2, EIF3M, EIF4G2, EPN3, EPYC, ERCC4, ERCC6L, ERI3, EWSR1, EXOC6B,
EXOG, EXOSC2, FBXO42, FGF23, FGF6, FIP1L1, FOXN1, FRS3, FUBP1, GART, GGA1, GJB4, GJB5, GLE1, GLRA1, GMEB1, GNL3LP1, GOLGA1, GPATCH3, GPATCH4, GPR31, GPR75, GRK2, GTF3C4, GUF1,
H2AX, HABP4, HECW1, HIVEP3, HLA-DOA, HNRNPH1, HNRNPM, HOXC11, ID2B, IDE, IGHG1, IL17A, ILF3, INCENP, INPP5B, INPP5E, JPT2, KAT8, KCND1, KCNF1, KDM4A, KIAA0509, KLHL18, KRAS, KRT32,
KRTAP5-9, KSR1, LBX1, LOC100131298, LPAR4, LRIT1, LYN, MADD, MAGOH, MAPKAPK5-AS1, MBD4, MBL1P, MBTPS2, MCM3AP-AS1, MCPH1, MCRS1, MED27, METAP2, MOS, MRPL4, MRPL9, MRPS10, MRPS18A, MTA2, MVB12B,
MVK, N4BP2L2-IT2, NACA, NAT10, NDUFA5, NIN, NOC4L, NOCT, NUDT7, NUP188, NUP54, NUP88, NXF1, OR52A1, ORC5, OSBPL10, OSBPL7, OTUB1, P2RX6, PATZ1, PCDHA10, PCDHB11, PCDHGC3, PDAP1, PDGFRA,
PEX16, PFN1, PGK2, PHF2, PIAS2, PIK3CB, PIWIL1, PIWIL2, PLA2G6, PLK4, PNPLA2, PPIAL4A, PPP2R5E, PPP5C, PPY2P, PRIM2, PRKCE, PRPSAP2, PTTG3P, RABL3, RAD23B, RASGRF1, RECQL5, RGS6, RINT1,
RND3, RNF208, RNGTT, RPL13A, RPL18, RPL19, RPL23A, RPL24, RPL27, RPL30, RPL32, RPL35A, RPL37, RPL39, RPL41, RPL5, RPL6, RPL7, RPL7A, RPL9, RPLP0, RPLP1, RPS10, RPS13, RPS14,
RPS15, RPS15A, RPS16, RPS18, RPS20, RPS23, RPS24, RPS27, RPS27A, RPS29, RPS3A, RPS4X, RPS6, RPSA, RRN3P1, RUNX1, RUNX2, SCN2B, SDHB, SEMA7A, SENP3, SF3B1, SGCD, SH3BP2, SHMT1,
SIRT6, SKP2, SLC5A7, SMAD6, SNRNP70, SOX30, SRRT, SRSF1, STAB2, STRN, SYPL1, TAAR3P, TAFAZZIN, TAGLN, TCOF1, TEAD3, TEAD4, TES, TIMM17B, TIMM8A, TNK1, TPT1, TRA2B, TRAPPC12, TRBV10-2,
TRDMT1, TREM1, TRGV5, TRPM8, TUBGCP2, UBE3A, UCP3, USP21, USP22, VAMP2, VIM, XRCC6, YY2, ZBTB6, ZCCHC4, ZCWPW1, ZFP37, ZIC4, ZNF208, ZNF24, ZNF3, ZNF335, ZNF510, ZNF609, ZNRF4
